# GSE116299 4 V 3 FOLIC ACID MOUSE

Organism: Mus musculus
Source: Enrichr library RummaGEO DrugPerturbations 2025
Set type: genes differentially expressed after treatment with a drug or compound
Resource: https://rummageo.com/

Up-regulated or higher (480):
Prrc1, Rhou, Isg20, Pxylp1, Hexim1, Itpripl1, Tmem150c, Hdlbp, Mthfd2, Asrgl1, Ddost, Arfip2, Npc2, P2rx4, Slc38a1, Aldh7a1, Aven, Cdkl2, Vsig8, Dusp23, Stard7, Pls1, Bnipl, Pgap2, Dnajb14,
Ddit4, Acaa2, Copz2, E2f1, Tkfc, Polr3g, Slc6a2, Igfbp2, Dhrs1, Ube2z, Ankdd1a, Ttc13, Dhrs7, Retreg3, Tollip, Pfkfb4, Syvn1, Serp1, Slc12a2, Slc5a1, Hyou1, Ncaph, Fam3b, Cox19, Ccnb1,
Creb3l4, Rab26, Bckdk, Slc7a8, Eif3b, Crabp1, Ano6, Mcfd2, Slc37a4, Nfil3, Nans, Dcxr, Serinc3, Sec13, Snd1, Gmppa, Mapk1, Cd151, Dpp3, Fkbp5, Impdh1, Psmd11, Top1, Nkx3-1, Saraf,
Edem2, Uggt1, Lman1, Ovol1, Arfgap3, Gjb1, Tars1, Txndc5, Chpf2, Hmgn3, Slco3a1, Aldh18a1, Tmed3, Rnf186, Rab27a, Adk, Nsmce3, Lrrc59, Atp13a2, Snorc, Magt1, Cldn3, Mpp2, Surf6, Chst12,
Tcn2, Gfpt1, Ccdc149, Hid1, Qpctl, Map3k21, Nucb2, Mat2a, Slc37a3, Smg9, Ticam1, Hapln4, Rcn2, Mlec, Krt7, Mtmr4, Clptm1l, Ccnd3, Hspa5, Edem1, Ppfia3, Slc35f6, Rab39b, Bhlha15, Pdia6,
Sytl1, Dap, Sgpp1, Faf1, Slc25a39, Ywhah, Trpv6, Cacnb3, Gltp, Nucb1, Irak1, Yipf3, Tmem39a, Pld3, Cdv3, Kdelr2, Phgdh, Serpinb5, Uba5, Slc35b1, Slc25a10, Sybu, Rpn2, Pdzk1, Arf4,
Uchl5, Mcee, Tecr, Gmppb, Lratd1, Gorasp2, Psen2, Mpped2, Kdelr1, C2cd4a, Atp1b1, Eaf2, Svip, Entpd2, Kmt5a, Stt3a, Agpat3, Pif1, Slc7a4, Atp6ap1, Herpud1, Eif2ak3, Med22, Dnajc3, Pecr,
Sptssa, Il18bp, Pigb, Pycr1, Fkbp11, Suco, Ergic1, Tmed9, Ube2g2, Scap, Trp53inp2, Mxd4, Pknox2, Serf2, Doc2b, Tor1b, Sfxn1, Slc39a7, Anxa6, Abcb6, Rogdi, Tmem79, Alg1, Gpr155, Pccb,
Stk25, Plod2, Perp, Pigr, Kdelr3, Dexi, Ppa1, Blzf1, Papss2, Pgghg, Bdh1, Stx3, Larp1b, Tent5c, Fam174b, Hoxb13, Slc39a11, Abo, Cited2, Pgp, C1rl, Calr, Ykt6, H13, Ccnd1,
Rab3d, Slc30a7, Slc33a1, Amt, Cela1, Surf4, Irf7, Treh, Dad1, Slc46a1, Sec63, Derl3, Gchfr, Ppib, Rnasek, Adamts2, Hmgn5, Krtcap2, Mogs, Pals2, Bmpr1b, Pi4k2b, Asns, B4galnt1, Ssr2,
Gcat, Melk, Cdc25a, Yipf2, Mapre3, Kbtbd11, Cog1, Uso1, Slc29a3, Gps1, Chd9, Rrm2, Ndufa1, Dnajb11, Lrrc52, Slc35h1, Kcnk1, Msrb1, Tmem183a, Atp1a1, Gcdh, Mrpl10, Lrrc28, Syne4, Mpnd,
Idh2, Tbl2, Aldh1l1, Anxa11, Sec11c, Ccdc92, Canx, Slc17a9, Dnajc10, Gramd1a, Tpd52, Prss53, Vegfa, Odc1, Slc35e1, P4hb, Jtb, Ssr4, Eif4ebp1, Mxd3, Actg1, Glb1, Paqr8, Gramd2a, Pmm2,
Sdf2l1, Armcx3, Izumo4, S1pr3, Panx2, Pdlim2, Ttc7b, Rhpn2, Gnmt, Agr2, Rhbdl2, Maged1, Fam114a1, Dnajc1, Ttc39a, Azgp1, Tmprss4, Bcl2l2, Rgs7bp, Ubxn4, ZNF25, Sin3b, Atp6v0a2, Tmem248, Mpi,
Sars1, Slc40a1, Ncln, Fah, Yipf5, Cxxc4, Slc7a5, Pdia3, Gbf1, Snrpn, Gga2, Eef1akmt3, Xpnpep1, Sgk1, Naglu, Rab38, Slc26a4, Gjb2, Mlycd, Btg2, Npdc1, H6pd, Acox3, Tuba1c, Ilf2,
Jund, Dcaf4, Osgin1, Ssr1, Fxyd3, Tom1, Pabpc4, Ajm1, Def6, Kcnn4, Kcnk3, Phf19, Apof, Plet1, Dnase1l2, Srprb, Slc11a2, Cilk1, Mydgf, Fkbp2, Acrbp, Zbtb18, Ivd, Bsg, Syngr2,
Gorasp1, Sapcd2, Rtn3, Kcnab3, Atp6v1c2, Susd2, Tmed10, Morf4l2, Ergic2, Tyro3, Man2b1, Timm29, Tmem167b, Nploc4, Srm, Acsl4, Alg3, Fpgs, Copb2, Rpn1, Cthrc1, Cbs, Liph, Tmem139, Scrn2,
Mtnr1b, Ptms, Ufm1, Tent5a, Pycr2, Sar1a, Tubb4a, Bbln, Kel, Mospd3, Rab1a, Trafd1, Trabd, Mapk13, Tgm1, Elp2, Dnajc18, Dpagt1, Spink5, KIF4A, Mfhas1, Depdc1a, Tram1, Fen1, Aacs,
Acta1, Ccdc25, Tmem150a, Pak1ip1, C1qtnf12, Akr1b1, Crlf1, Atp1b3, Fyb2, Pdxdc1, B4galt6, Fam20c, Acsl5, Fam3d, Msra, Slc44a4, Ehhadh, Adi1, Alg5, Il17re, Tspan14, Sec24d, Tbl3, Spink1, Asl,
Timp4, Card14, Arg2, Rec8, Spdef, Tmem214, Ap2a2, C1galt1, Slc39a6, Phkb, Zdhhc24, Erlec1, Rab8a, Copg1, Gphr, Prom2, Gstk1, Slc35a2, Cited1, Sec22b, Syt3, Bscl2, Ucp2, Sec61a1, Ccdc127,
Entrep2, Tagln2, Rcn1, Srp68, Rsad2

Down-regulated or lower (201):
Acsl3, Acss3, Acvr2a, Adgrf4, Adra1d, Ahr, Akap11, Akap8, Alcam, Aldh1b1, Anxa4, Appl2, Arhgef3, Arpc1b, B3galt1, Bace2, Bcl11a, Bcl7a, Bclaf3, Bex2, Blvra, C1qa, C1qtnf7, Ca2, Ca8,
Cadm1, Ccdc14, Ccdc59, Ccdc82, Cdc14a, Cdh17, Cdkn1b, Cerkl, Cfap47, Chodl, Cirbp, Clk1, Cnn3, Cpsf6, Creb1, Crebzf, Cxadr, Cyp19a1, CYP2F1, Dach2, Dapp1, Dazap2, Ddx5, Degs1, Dennd2d,
Dhrs3, Dock6, Dock9, Dzip3, Eea1, Efnb2, Endov, Enpp1, Epb41l4b, Epcam, Ephx1, Ets2, Fabp5, Fam180a, Fam234b, Fmo3, Fosl2, Foxq1, Frmd6, Fubp1, Gabpb1, Gabre, Gas6, Gmpr, Gopc,
Gpbp1, Gpr85, Gprasp1, Gpt2, Gstt1, Heca, HLA-DOB, Hltf, Hmgb1, Hnrnpa1, Hnrnph1, Hoxa13, Hpgd, Ids, Igfbp3, Il13ra1, Il15, Itpr1, Kansl1l, Klf8, Krt23, Ktn1, Ldb1, Lgals3, Lgr4,
Lipc, Lpl, Lrrc31, Lrrn3, Lsm14a, Lurap1l, Mal2, Map3k1, Marchf7, Mbnl1, Memo1, Mga, Mpzl2, Mpzl3, Mtus1, Mycl, Mylip, Nae1, Nhlrc2, Nr1d2, Nsmaf, Nsmf, Odf2l, P2ry12, Pamr1,
Pan3, Pcmtd2, Pde3a, Pex3, Pid1, Piezo2, Pik3ip1, Pkp4, Plce1, Plekhg1, Plscr2, Ppid, Ppp4r3a, Prkar2b, Prkd3, Prpf39, Prxl2a, Prxl2c, Ptch1, Ptprc, Rab32, Rabgef1, Rassf9, Rbm39, Rcbtb2,
Rdh10, Rhobtb1, Rin2, Rtn4, Runx1, S100a11, Scai, Sf3b1, Sh2d4a, Sh3rf1, SIAH1, Six1, Slc25a27, Slc25a36, Slc25a47, Slc39a8, Sltm, Smad4, Smo, Smyd3, Soat1, Spice1, Spop, Sqor, Srsf5,
Stard4, Steap2, Stx7, Swap70, Tasor, Tcea2, Tex9, Tgfbr2, Tgfbr3, Tmem45a, Tmem64, Tmpo, Tra2a, Tspan15, Txlng, Txndc16, Vill, Vps13d, Vsig10, Wsb1, Wscd1, Zc3h6, Zcchc7, Zfp445, Zfp62,
Zfp638

Study: GSE116299
